# finasteride-3744

Organism: Homo sapiens
Source: Harmonizome dataset CMAP Signatures of Differentially Expressed Genes for Small Molecules
Set type: small molecule perturbation
Association: gene-small molecule associations by differential expression of gene following small molecule perturbation
Measurement: gene expression by microarray

Increased expression (100):
- ACVR1B (activin A receptor type 1B)
- AKAP4 (A-kinase anchoring protein 4)
- AMN (amnion associated transmembrane protein)
- ANGEL2 (angel homolog 2)
- ANK2 (ankyrin 2)
- ARR3 (arrestin 3)
- ART1 (ADP-ribosyltransferase 1)
- ARTN (artemin)
- ATP2A3 (ATPase sarcoplasmic/endoplasmic reticulum Ca2+ transporting 3)
- BAZ2B (bromodomain adjacent to zinc finger domain 2B)
- BBC3 (BCL2 binding component 3)
- BMP1 (bone morphogenetic protein 1)
- C2orf72 (chromosome 2 open reading frame 72)
- C6 (complement C6)
- CALCR (calcitonin receptor)
- CASP4 (caspase 4)
- CD40 (CD40 molecule)
- CD58 (CD58 molecule)
- CD74 (CD74 molecule)
- CEACAM1 (CEA cell adhesion molecule 1)
- CEMIP (cell migration inducing hyaluronidase 1)
- CNNM2 (cyclin and CBS domain divalent metal cation transport mediator 2)
- COPZ2 (coat protein complex I subunit zeta 2)
- CROCCP3 (CROCC pseudogene 3)
- CTIF (cap binding complex dependent translation initiation factor)
- DGCR2 (DiGeorge syndrome critical region gene 2)
- DOCK6 (dedicator of cytokinesis 6)
- DPF1 (double PHD fingers 1)
- DTX3 (deltex E3 ubiquitin ligase 3)
- EGR1 (early growth response 1)
- ESR1 (estrogen receptor 1)
- ESRRG (estrogen related receptor gamma)
- FGF22 (fibroblast growth factor 22)
- FLRT2 (fibronectin leucine rich transmembrane protein 2)
- FLT4 (fms related receptor tyrosine kinase 4)
- FRMD4B (FERM domain containing 4B)
- FUBP1 (far upstream element binding protein 1)
- GABBR2 (gamma-aminobutyric acid type B receptor subunit 2)
- GCNT4 (glucosaminyl (N-acetyl) transferase 4)
- GLRA3 (glycine receptor alpha 3)
- GPER1 (G protein-coupled estrogen receptor 1)
- GPR19 (G protein-coupled receptor 19)
- GPR27 (G protein-coupled receptor 27)
- GRM2 (glutamate metabotropic receptor 2)
- HPGD (15-hydroxyprostaglandin dehydrogenase)
- HRG (histidine rich glycoprotein)
- HTR2A (5-hydroxytryptamine receptor 2A)
- IGHM (immunoglobulin heavy constant mu)
- IRF2BP1 (interferon regulatory factor 2 binding protein 1)
- ITPR3 (inositol 1,4,5-trisphosphate receptor type 3)
- KAZALD1 (Kazal type serine peptidase inhibitor domain 1)
- KCND3 (potassium voltage-gated channel subfamily D member 3)
- KCNJ4 (potassium inwardly rectifying channel subfamily J member 4)
- KIAA0040 (KIAA0040)
- KIAA0319L (KIAA0319 like)
- LAMA2 (laminin subunit alpha 2)
- LHB (luteinizing hormone subunit beta)
- LINC00115 (long independently transcribed non-coding RNA 115)
- LRP1 (LDL receptor related protein 1)
- LY6G6E (lymphocyte antigen 6 family member G6E (pseudogene))
- MCF2L (MCF.2 cell line derived transforming sequence like)
- MED25 (mediator complex subunit 25)
- MUC5B (mucin 5B, oligomeric mucus/gel-forming)
- MYT1 (myelin transcription factor 1)
- N4BP2L2-IT2 (N4BPL2 intronic transcript 2)
- NCR2 (natural cytotoxicity triggering receptor 2)
- NRP2 (neuropilin 2)
- NUDT18 (nudix hydrolase 18)
- ORM1 (orosomucoid 1)
- P2RY6 (pyrimidinergic receptor P2Y6)
- PAK4 (p21 (RAC1) activated kinase 4)
- PBXIP1 (PBX homeobox interacting protein 1)
- PDLIM4 (PDZ and LIM domain 4)
- PGP (phosphoglycolate phosphatase)
- PHOX2A (paired like homeobox 2A)
- PLCH2 (phospholipase C eta 2)
- PLPBP (pyridoxal phosphate binding protein)
- POM121L2 (POM121 transmembrane nucleoporin like 2)
- POSTN (periostin)
- PRDX2 (peroxiredoxin 2)
- PRKCE (protein kinase C epsilon)
- PRPH2 (peripherin 2)
- RAD51 (RAD51 recombinase)
- RAPGEF5 (Rap guanine nucleotide exchange factor 5)
- RASSF4 (Ras association domain family member 4)
- RHEB (Ras homolog, mTORC1 binding)
- SCAND2P (SCAN domain containing 2 pseudogene)
- SDHB (succinate dehydrogenase complex iron sulfur subunit B)
- SERPINB13 (serpin family B member 13)
- SH3BP2 (SH3 domain binding protein 2)
- SLC13A3 (solute carrier family 13 member 3)
- SLC17A2 (solute carrier family 17 member 2)
- SLC66A1 (solute carrier family 66 member 1)
- TAS2R1 (taste 2 receptor member 1)
- TJAP1 (tight junction associated protein 1)
- TJP3 (tight junction protein 3)
- USP22 (ubiquitin specific peptidase 22)
- WNT3 (Wnt family member 3)
- ZNF280A (zinc finger protein 280A)
- ZXDB (zinc finger X-linked duplicated B)

Decreased expression (94):
PLXNA3, CXCL3, GSTCD, TUBB2B, SCIN, GNL3LP1, APOLD1, VCPIP1, NEAT1, POLR1F, MELTF, ALPP, APOBEC2, SYNE3, METTL25B, EN2, NRTN, OSMR, MAGEA5P, ZNF516, HOXB2, CHM, ARHGAP24, STK16, TESPA1,
SLC9A5, ANKFY1, LOC100286895, NPFFR1, MC1R, EPN3, IFNA17, SETD1A, FGL1, MBNL3, MTCP1, LMO7, PRSS22, ZNF702P, ZNF408, MRM1, SLC25A21, CTC1, SPRYD7, DOK5, LOC100287590, MCMBP, S100A3, FOXC1, CNTN1,
TRABD, AHSG, PLEKHB1, DUSP9, MED9, KCNMB4, CXCL6, PREX2, MPI, MYOZ3, ZNF268, PMCH, RNF125, TSNAXIP1, SMO, RPS17P5, PTGS2, CDC73, PC, BRIP1, LIME1, ZNF749, CNTNAP3B, SAYSD1, VGLL3,
CBL, ENTREP1, H2AC14, MDM4, C1orf105, CEP41, LINC00597, PCDHA9, CDON, CREB5, CHST8, C8ORF60, PRF1, CDH19, TRPV6, TRAC, IFNA14, PRELID3A, SUSD4
